MECP2 KO MOUSE GSE8720 CREEDSID GENE 2415
Mus musculus, Enrichr library TF Perturbations Followed by Expression

Study: GSE8720
Set type: genes differentially expressed after knockdown, knockout, mutation or overexpression of the named gene
Resource: http://www.ncbi.nlm.nih.gov/geo/

Up-regulated or higher (261):
Dcc, Abra, Adcy6, Adgrg6, Adprs, Afap1l1, Aga, Akap5, Alk, Ankrd33b, Ankrd35, Ankrd37, Antxr1, Anxa11, Appl2, Asb11, Atg4a, Atp23, B2m, B3gnt2, Batf3, Bbs2, Bcl2l11, Bmper, Bok,
Hpca, Cadps2, Camk2n2, Cbln2, Cbln4, Ccn1, Ccnd1, Cd164l2, Cd302, Cd68, Cdh20, Cdh22, Cdh4, Cdh9, Cdr2, Cerk, Chn2, Chrac1, Chst11, Cldn11, Cldn23, Clic4, Cntln, Coch, Col25a1,
Col6a1, Col6a2, Col8a1, Cpne5, Cpne9, Crtac1, Csgalnact2, Ctdp1, Dclk3, Ddb2, Ddit4, Dennd4c, Dguok, Disp1, Dkkl1, Dmkn, Dock10, Dusp4, Ermn, F12, F2r, Fars2, Fbxl4, Fbxo32, Fhad1,
Fkbp9, Flrt3, Fndc5, Fos, G0s2, Gask1b, Gbe1, Gnptg, Gpc5, Gpx7, Grhpr, Grm1, Gsg1l, Gsta4, Hes1, Hmgb3, Hnrnph3, Hook2, Hpse, Hs3st1, Hsd11b1, Hunk, Ier5l, Il5, Ing2,
Inpp5a, Isoc1, Jun, Kcng2, Kcnk2, Kcnn1, Kcnt1, Lamb3, Lce1b, Lgr5, Lhfpl6, Lhx2, Limch1, Lin7a, Lmo4, Lpin1, Lrp12, Lypd6b, Macrod1, Mal, Man2a1, Manba, Med27, Medag, Mid1ip1,
Mkx, Mlh3, Mobp, Mog, Mag, Mthfd1l, Myh7b, Myo1b, Myo5c, Nek7, Nell1, Nexn, Nfil3, Nkain4, Arc, Cnp, Nptx1, Nsmce3, Ntsr1, Obscn, Olfm1, Olfm3, Olig1, Opalin, Pafah1b3,
Pamr1, Pbx3, Pcdhb3, Pcsk7, Pde8b, Pde9a, Pdhx, Pdp1, Pdzrn3, Penk, Pex12, Pir, Plcd3, Plcxd3, Plp1, Pm20d2, Pmaip1, Pnpla7, Pop4, Ppfibp2, Ppm1m, Ppp1r14a, Prex1, Mbp, Prss23,
Psph, Ptgds, Ptgfrn, Ptgr3, Pus1, Pvalb, Tns1, Rab34, Rab39b, Rai2, Ramp1, Rasgef1b, Rasl10a, Rbbp9, Rcan2, Rell1, Rims3, Rnaseh1, Rnf152, Rnf182, Rnh1, Rora, RPS4XP3, Rras, Ryr1,
Sat1, Scn5a, Secisbp2, Sema4c, Septin9, Sertm1, Shb, Shd, Shisa6, Slc12a8, Slc17a6, Slc20a1, Slc24a2, Slc24a3, Slc24a4, Slc25a20, Slc26a4, Slc6a16, Slc7a3, Sorbs2, Sorcs3, Spdyaos, Sptssb, Syt12, Tafa2,
Tcf7l1, Tekt5, Tesc, Timm21, Tiparp, Tmbim1, Tmcc2, Tmem150c, Tmem232, Tmt1b, Top1mt, Tox3, Trhde, Trpv6, Tsen15, Tshz1, Tshz2, Tshz3, Tspan12, Tuba8, Txndc16, Ubash3b, Ubxn1, Unc5d, Vegfc,
Vgll3, Vgll4, Vwc2l, Wdr90, Zc3h6, Zcchc10, Zdhhc22, Zfyve16, Zmat4, ZNRD1ASP, Zswim7

Down-regulated or lower (185):
Efcab10, Tmem40, Spry3, Nrg1, Lgi1, Spock3, Lmo1, Rnd1, Cntn6, Ptpn9, Actl6b, Otx1, Rab34, Abhd14b, Cgref1, Cbr3, Mrap2, Scube2, Sema4g, Pdgfb, Ppip5k2, Mapk3, Ptgr1, Cdca5, Hhatl,
Tmem87a, Trpv2, Slc35f2, Pcolce2, Tac1, Cacna1g, Myh7, Krt80, Rbm15, Pou3f4, Mpp2, Rem2, Dtx4, Kctd15, Birc5, Cartpt, Slc16a2, Phyhip, Serac1, Lce1c, Foxi1, Krt1, Doc2b, Grm3, Slc17a7,
Trim36, Myrf, Cpne6, Wdr83os, Synpr, Ccn2, Sprr1b, Ctsk, Fezf2, Ppp1r1a, Ramp3, Cacnb3, Erich6, Adcy1, Blnk, Fxyd7, Dio3os, Necab1, Dgcr2, Prkcg, Efnb3, Pou2f3, Ccl1, Zhx2, Kantr,
Slco3a1, Large1, Plxna4, Tmem247, Cwh43, Syce2, Krt2, Ctxn1, Jph1, Hmgn5, Spink8, Spag4, Fstl5, Fa2h, Arhgef26, Cdc25c, Slc29a4, Pcdh19, Pgam2, Pprc1, Hsd17b10, Ap1s3, Dbndd1, Stbd1, Ovol2,
Srl, Mgp, Glra2, Nsg2, Lig1, Celf6, Rgs10, Relb, Rph3al, Pla2g4e, Atp7a, Popdc3, Coro2a, Cnih2, Mapk7, Csf2rb, Qrfpr, Tmem132d, Ahrr, Tubb2b, Rab38, Scn3b, Ccn3, Dhcr7, Maob,
Tff3, Acvr1c, Hpcal1, Thsd7a, Necab3, Cyp26a1, Haus3, Flrt1, S100a10, Cda, Cd46, Flot2, Aaas, Pcdhb9, Miat, Mpzl3, Chic1, Defa4, Pappa2, Matn2, Syt17, Gpr176, Syt4, Fev, Coq8b,
Gpld1, Abhd1, Cdk18, Ifitm1, Htr4, Shroom4, Cd99l2, Fam20a, Usp6nl, Opn3, Rasal1, Rimbp2, Mpeg1, Kctd11, Arhgdib, Myo16, Tfe3, Mas1, Rab29, Susd2, Ldoc1, P2rx5, Map3k6, Adamtsl5, Grp,
Hycc1, Crip2, Csdc2, Rspo1, Krt77, Mdfic, Hpcal4, Lrrc75a, Dner, Cygb
